Organism: Homo sapiens
Source: Enrichr library LINCS L1000 Chem Pert
Set type: genes differentially expressed after treatment with a drug or compound
Resource: https://clue.io/

Up-regulated or higher (40):
TBC1D1, DLEC1, DIPK2B, HLF, TG, ASH1L, NR0B1, NRTN, ITCH, PREPL, FOXG1, ASGR2, KCNJ12, FN1, CMAS, LHCGR, CDV3, ENDOU, TADA3, ANP32A, PPARG, MAB21L1, ALDH7A1, ULK2, RPL31,
DCAF11, PDE4DIP, ATP2B2, ATP5F1D, HEMK1, KCND3, CHRNA9, PSMD10, BBX, NR0B2, HLTF, NOTCH1, CD40, AKIRIN2-AS1, C6orf62

Down-regulated or lower (62):
ABCG1 ACBD3 ADAR ADCY2 ADCY9 ADRB1 AGPAT2 AGXT AKAP13 APBB2 ARHGAP15 ARHGEF2 BAZ2A BLM BRD4 C2 CAPRIN1 CCDC15 CD4 CD7 CDC14B CENPQ CLPP CLPTM1 CNOT7
COCH COL4A3 CPNE6 CRYZ CTLA4 DET1 DIRAS3 DPT ENPP1 EPB41L1 EPS8 ERBIN FAM120A GABBR2 GINS1 GTF2E2 HLA-DRA HNRNPH2 IL1B ITGB5 JADE2 KCNF1 KDM4B LHX1 NFIB
NPBWR2 NRG1 PIK3C2B PMP22 PTPRF RASA1 SNHG20 TIPARP TLR5 TMEM109 TMEM230 TRIB1

Gene list: CPC008 A549 6H-BRD-K57592392-10.0
